Htt Knock-in mouse GSE26001 sample 2937
Mus musculus, Enrichr library Single Gene Perturbations from GEO

Study: GSE26001
Set type: genes differentially expressed after knockdown, knockout, mutation or overexpression of the named gene

Up-regulated or higher (421):
1110059G02Rik, 2210017G18RIK, 2210409E12Rik, 2610027H17Rik, 2610528J11Rik, 2810040C05Rik, 2900054C01Rik, 3010003L21Rik, 4930447C04Rik, 5830427D02RIK, 5830469G19Rik, 6430537I21Rik, 7030407O06Rik, 8030447M02Rik, 8030494B02RIK, 9130221J17Rik, 9230114K14Rik, 9530006C21Rik, 9530029O12Rik, 9630010G10Rik, 9930017N22Rik, 9930031P18Rik, A130010C12Rik, A130012E19Rik, A130064L14RIK,
A430102J17Rik, A430108E01RIK, A730059M13Rik, A930004J17Rik, AA408650, AA409587, Aass, Abca1, Abcb1a, Acsl5, Acta1, Adgrl2, Adrb2, Ahnak2, AI195381, AI415730, AI480624, AI661453, Alg13, Alyreffm10, Amotl1, Amotl2, Ano9, Anxa1, Anxa3,
Ap1m2, Arap2, Arhgap8, Arhgef5, Arl4a, Arl4c, Atrx, AU015836, AU018740, AU021025, AW046287, AW493563, B230213L16Rik, B230214O09Rik, B430203I24Rik, B930025B16Rik, Bbx, BC046401, Bcl2l11, Bmal2, Bmerb1, Bmi1, Bnipl, Bpnt2, Bscl2,
C130015C19, C130057M05Rik, C130073F10Rik, C430003N24Rik, C77370, C77648, C77673, Ca2, Ca4, Calcoco2, Cald1, Calml4, Capn2, Card10, Castor1, Cbr3, Ccn1, Ccn2, Cd24a, Cdc42ep3, Cdc50b, Cdhr1, Cdkn1a, Cdkn1c, Cds1,
Cdyl, Ceacam20, Cenpe, Chd2, Chd9, Chka, CLCA4, Cldn4, Cldn6, Cldn7, Cnn1, Cnn2, Coch, Col4a1, Col4a2, Commd3, Crabp2, Csrp1, Cth, Cyct, D030029J20Rik, D10Ertd638e, D13Ertd787e, D14Ertd725e, D15Wsu126e,
D1Ertd564e, D230019N24Rik, D230040J21Rik, D230044B12Rik, D2Ertd173e, D2Ertd640e, D3Ertd740e, D430013B06RIK, D530037H12Rik, D5Ertd798e, D5Wsu152e, D7Ertd143e, D8Ertd51e, D9Ertd306e, D9Wsu74e, Dazl, Dcxr, Ddit4l, Ddx3y, Ddx6, Dgka, Dhps, Diaph2, Dnmt3b, Dnmt3l,
Dppa3, Dpys, Dpysl3, Dsp, Dusp4, Dusp5, Duxbl1, E330018D03RIK, Eda2r, Efnb2, Eif1ad6, Eif1ad8, Elovl1, Emb, Enpp3, Eppk1, Esrp1, Esrp2, F2r, F3, Fbxl18, Fbxl3, Fgf15, Fgfbp1, Fgfr2,
Fggy, Fkbp10, Flnb, Fnbp4, Fndc3c1, Folr1, Fos, Frmd4b, Ftx, Fzd2, G2e3, Gadd45g, Galnt7, Gbp2, Gcfc2, Glod5, Gm16136, Gm16233, Gm19313, Gm19544, Gm19710, Gm20274, Gm2897, Gm3373, GM3626,
Gm4274, Gm9564, Gmps, Golph3, Gpr4, Gpx8, Gramd1a, Gsn, Gt(ROSA)26Sor, H19, Herc4, Icosl, Id2, Ifitm3, Il17b, Ina, Ino80c, Rif1, Irak3, Itm2a, Jade3, Jmjd1c, Jun, Kcmf1, Kcnk1,
Klf6, Klf7, Klhl13, Knl1, Krt18, Krt19, Krt8, L2hgdh, Lad1, Lefty1, Lgals1, Lgals9, Lipo1, Lmo4, LOC100504348, LOC100504708, LOC552882, LOC73899, Lonrf1, Lpar4, Lpar6, Lpp, Lrrn4, Lrp2, Lrpap1,
Ly6a, Mael, Magec2, Malat1, Mctp2, Mep1b, Micu3, Mir17hg, Mir22hg, Mme, Mok, Mrc1, Mt4, Mtmr12, Mvp, Myb, Myef2, Myl9, Ndufb11b, Nefl, Nefm, Neurod1, Ninl, Nlrp9b, Nme3,
Nnat, Notch3, Nrep, Nrk, Otx2, P3h4, Patl2, Pdpn, Pdzd4, Peg10, Pepf, Perp, Pex2, Pfkfb1, Phlda1, Phldb2, Pim2, Pitx2, Pkdcc, Plaur, Plcxd1, Plekhg2, Plin2, Plk2, Plk3,
Plpp3, Pls3, Pmel, Pml, Pnma5, Podxl, Pole4, Pou3f1, Prag1, Pramel13, Prex2, Prom1, Prrg4, Prrx2, Prss23, Prss8, Ptrh1, Pxdn, Qser1, Rab25, Rab30, Resf1, Rhbdf1, Rhox6, Rhox9,
Rhpn2, Rnd3, Rnf128, Rprm, Rxylt1, S100a6, Sack1h, Sall2, Scarb2, Sdc4, Selenop, Sema3e, Serinc5, Serpinb9b, Serpine2, Serping1, Sertad4, Sesn3, Sestd1, Setd7, Sfmbt2, Shb, Shroom2, Shroom4, Skil,
Slc12a4, Slc16a6, Slc25a24, Slc25a31, Slc27a2, Slc35d1, Slc39a4, Slc40a1, Smad6, Smoc1, Smtnl1, Snhg14, Snhg3, Sos2, Sox11, Spink1, Spta1, Sptbn4, Srgn, St8sia1, Stard8, Strn3, Stx3, Sub1, Suclg1,
Syt11, Tagln, Tars1, Tcf7l1, Tcstv2c, Tead3, Tek, Tes, Tes3-ps, Tgoln1, Tgoln2, Thbs1, Thbs3, Tmcc3, Tmem132a, Tmem150a, Tmem40, Tmem47, Tmem54, Tmem79, Tnfrsf12a, Tpm1, Trim2, Trim47, Trmt11,
Trp53inp1, Tspan2, Ugt8a, Usp17la, Usp39, Uty, Vgll3, W91776, Wnk1, Wnt7b, Wt1, Xrcc4, Zfp654, Zfp809, Zfp935, Zfp946, Zfr, Zmym6, Zp3, Zscan4a, Zswim6

Down-regulated or lower (179):
1700097N02Rik, 4930444M15Rik, Abcb6, Acbd6, Acp5, Adgrd1, Aff1, Ampd3, Anpep, Hap1, Armcx6, Arpin, Arrb1, As3mt, Atg9a, Atp1a3, Atp6v0e2, Bahcc1, Bahd1, Bcap29, Bmyc, Ca13, Calb2, Casp8, Ccnd2,
Cd302, Cfap126, Chac1, Chchd10, Chpf, Cisd3, Cmtm3, Cobl, Cotl1, Cpt1a, Crabp1, Creb3l1, Cryl1, Ctrl, Cpn1, Dcp1a, Dennd4b, Dlgap3, Dmrt1, Dnajc12, Dnajc15, Dynll2, Dzip1l, E2f2, E2f8,
Echdc2, Egln1, En2, Enpp5, Fbxo2, Fbxo31, Fdx1, Fhod3, Fkbp6, Frmd4a, Fscn1, Fyn, Fzd5, Gbx2, Gli2, GM10047, Gmpr, Gosr2, Gpsm3, Grb10, Gsta3, H2-L, H4c3, Hal, Hebp1,
Helz2, Herpud1, Hk1, Homez, Hscb, Hspb6, Dap, Ift70b, Igf2bp3, Igsf21, Inhbb, Iqcg, Itpka, Jdp2, Kank4, Kdelr3, Kif26a, Kit, Klf2, Klf4, Lix1l, Ly75, M1ap, Mad2l2, Map10,
Morn2, Morn4, Mras, Msc, Mymx, Myo1f, Nadk2, Ndrg4, Nkx6-3, Notum, Ntn1, Ntpcr, Nupr1, Ormdl3, Papss1, Pck2, Pdxp, Pelp1, Ggt1, Ppm1j, Prr5, Tns1, Pycr1, Rab29, Rara,
Ripk3, Rnf31, Rtl6, Scd1, Scd2, Sdhc, Sdr39u1, Sema4a, Sema5b, Septin1, Sfrp1, Sh3bp1, Sipa1, Slc18b1, Slc4a5, Slc7a1, Smarcd3, Smim19, Smtnl2, Snhg6, Socs3, Sox1, Spire2, Stmn3, Sult4a1,
Sult6b1, Tbx3, Me1, Tcf15, Tekt1, Tex14, Tfeb, Tgfbi, Thy1, Tle5, Tmem181b-ps, Tmem59l, Tmem98, Tor4a, Trf, Tubb2a-ps2, Usp21, Vegfa, Vim, Wfdc2, Wfs1, Xlr3b, Xlr4c, Zbtb8b, Zc3h3,
Zfp423, Zfp449, Zfp61, Zfp775
